Gene list: BRD-K67868012_PI-103_HME1_3_h_0.04_um
Species: Homo sapiens
Database: Harmonizome dataset LINCS L1000 CMAP Signatures of Differentially Expressed Genes for Small Molecules
Set type: small molecule perturbation
Association: gene-small molecule associations by differential expression of gene following small molecule perturbation
Measurement: gene expression by L1000 assay

Increased expression (39):
AKAP13, AMIGO2, ARID5B, ATF3, BCL6, BPGM, CBLB, CD44, CEBPD, CHIC2, DUSP6, EGR1, ETV1, FOSB, GBP2, HBP1, HMGB2, IFITM1, KDM3A, KLHL21, KYNU, MAFF, MET, MPPED2, NEDD9,
NES, PRKCH, PTN, RABGAP1L, RGCC, RGS10, SAT1, SATB1, SPATS2L, TBL1X, TFPI, TSC22D3, TXNIP, WASHC4

Decreased expression (44):
- BEX4 (brain expressed X-linked 4)
- CSF2RB (colony stimulating factor 2 receptor subunit beta)
- JMJD6 (jumonji domain containing 6, arginine demethylase and lysine hydroxylase)
- PLBD1 (phospholipase B domain containing 1)
- DDIT4 (DNA damage inducible transcript 4)
- PLIN2 (perilipin 2)
- LAMP3 (lysosome associated membrane protein 3)
- S100A9 (S100 calcium binding protein A9)
- NOP16 (NOP16 nucleolar protein)
- HP (haptoglobin)
- XIST (X inactive specific transcript)
- IL1R2 (interleukin 1 receptor type 2)
- SLC7A8 (solute carrier family 7 member 8)
- FHL1 (four and a half LIM domains 1)
- SNAP25 (synaptosome associated protein 25)
- AGT (angiotensinogen)
- LTF (lactotransferrin)
- TMEM70 (transmembrane protein 70)
- IL1B (interleukin 1 beta)
- PSAT1 (phosphoserine aminotransferase 1)
- PPIF (peptidylprolyl isomerase F)
- FKBP1B (FKBP prolyl isomerase 1B)
- CYP1B1 (cytochrome P450 family 1 subfamily B member 1)
- MTERF3 (mitochondrial transcription termination factor 3)
- IL1RN (interleukin 1 receptor antagonist)
- EREG (epiregulin)
- CSTA (cystatin A)
- LAPTM4B (lysosomal protein transmembrane 4 beta)
- ALDH1A1 (aldehyde dehydrogenase 1 family member A1)
- HBB (hemoglobin subunit beta)
- CDC25A (cell division cycle 25A)
- CREB1 (cAMP responsive element binding protein 1)
- BEX1 (brain expressed X-linked 1)
- PNN (pinin, desmosome associated protein)
- S100A8 (S100 calcium binding protein A8)
- NRN1 (neuritin 1)
- GATM (glycine amidinotransferase)
- HSPA1A (heat shock protein family A (Hsp70) member 1A)
- PPP1R3C (protein phosphatase 1 regulatory subunit 3C)
- G0S2 (G0/G1 switch 2)
- 1060P11.3
- RRS1 (regulator of ribosome synthesis 1)
- CHGB (chromogranin B)
- MAT2A (methionine adenosyltransferase 2A)
